# LJP005 HS578T 3H-linsitinib-1.11

Organism: Homo sapiens
Source: Enrichr library LINCS L1000 Chem Pert
Set type: genes differentially expressed after treatment with a drug or compound
Resource: https://clue.io/

Up-regulated or higher (15):
- PTGS2 (prostaglandin-endoperoxide synthase 2)
- HERPUD1 (homocysteine inducible ER protein with ubiquitin like domain 1)
- IGFBP2 (insulin like growth factor binding protein 2)
- CD200 (CD200 molecule)
- DDAH1 (dimethylarginine dimethylaminohydrolase 1)
- TRIM2 (tripartite motif containing 2)
- SCG5 (secretogranin V)
- RRAS2 (RAS related 2)
- LGALS3BP (galectin 3 binding protein)
- IKBKE (inhibitor of nuclear factor kappa B kinase subunit epsilon)
- EGFL6 (EGF like domain multiple 6)
- MTSS1 (MTSS I-BAR domain containing 1)
- LSR (lipolysis stimulated lipoprotein receptor)
- TMT1A (thiol methyltransferase 1A)
- FGFR2 (fibroblast growth factor receptor 2)

Down-regulated or lower (42):
- ALDH3A1 (aldehyde dehydrogenase 3 family member A1)
- CCNB1 (cyclin B1)
- CD36 (CD36 molecule (CD36 blood group))
- CFD (complement factor D)
- CHL1 (cell adhesion molecule L1 like)
- CLIC3 (CLIC family member 3)
- CREB1 (cAMP responsive element binding protein 1)
- EIF5A (eukaryotic translation initiation factor 5A)
- ELOVL2 (ELOVL fatty acid elongase 2)
- EMP3 (epithelial membrane protein 3 (MAM blood group))
- FABP5 (fatty acid binding protein 5)
- FGFBP1 (fibroblast growth factor binding protein 1)
- FLNA (filamin A)
- GATM (glycine amidinotransferase)
- GLIPR1 (GLI pathogenesis related 1)
- GOLT1B (golgi transport 1B)
- HOPX (HOP homeobox)
- HSPA1A (heat shock protein family A (Hsp70) member 1A)
- KIF5C (kinesin family member 5C)
- KRT14 (keratin 14)
- KRT4 (keratin 4)
- KRT6A (keratin 6A)
- PI3 (peptidase inhibitor 3)
- PLA2G2A (phospholipase A2 group IIA)
- PPFIBP1 (PPFIB scaffold protein 1)
- PTPRD (protein tyrosine phosphatase receptor type D)
- PTX3 (pentraxin 3)
- RECQL (RecQ like helicase)
- REG3A (regenerating family member 3 alpha)
- SELENOP (selenoprotein P)
- SPRR1A (small proline rich protein 1A)
- SPRR1B (small proline rich protein 1B)
- TAGLN (transgelin)
- TFPI (tissue factor pathway inhibitor)
- TGFB1 (transforming growth factor beta 1)
- TNS1 (tensin 1)
- TUBB2A (tubulin beta 2A class IIa)
- TUBB2B (tubulin beta 2B class IIb)
- UFM1 (ubiquitin fold modifier 1)
- UGCG (UDP-glucose ceramide glucosyltransferase)
- VCAN (versican)
- WASHC4 (WASH complex subunit 4)
